# CPC006 SW620 6H-BRD-K00317371-10.0

Organism: Homo sapiens
Source: Enrichr library LINCS L1000 Chem Pert
Set type: genes differentially expressed after treatment with a drug or compound
Resource: https://clue.io/

Up-regulated or higher (49):
- ABI2 (abl interactor 2)
- ACAA2 (acetyl-CoA acyltransferase 2)
- ADGRG1 (adhesion G protein-coupled receptor G1)
- ADH5 (alcohol dehydrogenase 5 (class III), chi polypeptide)
- AGER (advanced glycosylation end-product specific receptor)
- AKAP13 (A-kinase anchoring protein 13)
- APMAP (adipocyte plasma membrane associated protein)
- ARID4B (AT-rich interaction domain 4B)
- ASB4 (ankyrin repeat and SOCS box containing 4)
- ASF1A (anti-silencing function 1A histone chaperone)
- ASRGL1 (asparaginase and isoaspartyl peptidase 1)
- BEX4 (brain expressed X-linked 4)
- BZW1 (basic leucine zipper and W2 domains 1)
- CALD1 (caldesmon 1)
- CCHCR1 (coiled-coil alpha-helical rod protein 1)
- CCL2 (C-C motif chemokine ligand 2)
- CDC14B (cell division cycle 14B)
- CDH3 (cadherin 3)
- CXCR4 (C-X-C motif chemokine receptor 4)
- CYP2W1 (cytochrome P450 family 2 subfamily W member 1)
- DOCK6 (dedicator of cytokinesis 6)
- DUSP6 (dual specificity phosphatase 6)
- ENPP1 (ectonucleotide pyrophosphatase/phosphodiesterase 1)
- ENTREP3 (endosomal transmembrane epsin interactor 3)
- EXT1 (exostosin glycosyltransferase 1)
- FBXO9 (F-box protein 9)
- FZD9 (frizzled class receptor 9)
- GABBR2 (gamma-aminobutyric acid type B receptor subunit 2)
- HLA-DRA (major histocompatibility complex, class II, DR alpha)
- IGF1R (insulin like growth factor 1 receptor)
- IL16 (interleukin 16)
- ITCH (itchy E3 ubiquitin protein ligase)
- ITGA5 (integrin subunit alpha 5)
- L1CAM (L1 cell adhesion molecule)
- LOX (lysyl oxidase)
- NRAS (NRAS proto-oncogene, GTPase)
- PPP1R14B (protein phosphatase 1 regulatory inhibitor subunit 14B)
- PRPF4 (pre-mRNA splicing tri-snRNP complex factor PRPF4)
- PTK2B (protein tyrosine kinase 2 beta)
- PTMA (prothymosin alpha)
- PTPN21 (protein tyrosine phosphatase non-receptor type 21)
- RAI14 (retinoic acid induced 14)
- REEP5 (receptor accessory protein 5)
- SLC27A3 (solute carrier family 27 member 3)
- TMEM230 (transmembrane protein 230)
- URI1 (URI1 prefoldin like chaperone)
- WASHC3 (WASH complex subunit 3)
- ZNRF4 (zinc and ring finger 4)
- ZP2 (zona pellucida glycoprotein 2)

Down-regulated or lower (36):
- ABAT (4-aminobutyrate aminotransferase)
- CHCHD7 (coiled-coil-helix-coiled-coil-helix domain containing 7)
- CHI3L1 (chitinase 3 like 1)
- ADAMTS2 (ADAM metallopeptidase with thrombospondin type 1 motif 2)
- ALOX5AP (arachidonate 5-lipoxygenase activating protein)
- ASGR2 (asialoglycoprotein receptor 2)
- NCOA3 (nuclear receptor coactivator 3)
- ULK2 (unc-51 like autophagy activating kinase 2)
- ATP2B4 (ATPase plasma membrane Ca2+ transporting 4)
- NALF2 (NALCN channel auxiliary factor 2)
- GATA2 (GATA binding protein 2)
- ASAP3 (ArfGAP with SH3 domain, ankyrin repeat and PH domain 3)
- MTNAP1 (mitochondrial nucleoid associated protein 1)
- IFNGR1 (interferon gamma receptor 1)
- C1orf56 (chromosome 1 open reading frame 56)
- FLNA (filamin A)
- FLT1 (fms related receptor tyrosine kinase 1)
- NPAS2 (neuronal PAS domain protein 2)
- CFAP410 (cilia and flagella associated protein 410)
- DRD1 (dopamine receptor D1)
- CHD7 (chromodomain helicase DNA binding protein 7)
- CCHCR1 (coiled-coil alpha-helical rod protein 1)
- DKC1 (dyskerin pseudouridine synthase 1)
- DPM2 (dolichyl-phosphate mannosyltransferase subunit 2, regulatory)
- CIB2 (calcium and integrin binding family member 2)
- BCAT1 (branched chain amino acid transaminase 1)
- GSTZ1 (glutathione S-transferase zeta 1)
- BMP3 (bone morphogenetic protein 3)
- ANKRD49 (ankyrin repeat domain 49)
- EZH2 (enhancer of zeste 2 polycomb repressive complex 2 subunit)
- ATXN1 (ataxin 1)
- BRCA2 (BRCA2 DNA repair associated)
- CAPRIN1 (cell cycle associated protein 1)
- NOX1 (NADPH oxidase 1)
- ADRB3 (adrenoceptor beta 3)
- APOC4 (apolipoprotein C4)
